2 DEOXYGLUCOSE
Homo sapiens, PTMsigDB

Category: sites that change under a treatment, curated by PhosphoSitePlus

Proteins with sites that go up (6):
- ACACA (acetyl-CoA carboxylase alpha): S80 up; PMID 15024086, 22137581
- AKT1 (AKT serine/threonine kinase 1): S473 up; PMID 18794113, 19574224
- EEF2 (eukaryotic translation elongation factor 2): T57 up; PMID 14709557, 15024086, 25670349
- EIF2S1 (eukaryotic translation initiation factor 2 subunit alpha): S52 up; PMID 19574224, 20660158
- LATS1 (large tumor suppressor kinase 1): T1079 up; PMID 25751139, 25751140
- PRKAA1 (protein kinase AMP-activated catalytic subunit alpha 1): T183 up; PMID 15980064, 18794113, 19414597, 19574224, 20022946

Proteins with sites that go down (2):
- EEF2K (eukaryotic elongation factor 2 kinase): S78 down; PMID 14709557, 15024086
- RPS6KB1 (ribosomal protein S6 kinase B1): T412 down; PMID 14651849, 20022946
